Set: GW311616
Species: Homo sapiens
Database: Harmonizome dataset DeepCoverMOA Drug Mechanisms of Action
Link: https://pubchem.ncbi.nlm.nih.gov/compound/9800961
Set type: drug perturbation
Association: gene-small molecule associations by differential expression of gene following small molecule perturbation
Measurement: protein expression by mass spectrometry

High expression (100):
- ZRANB1 (zinc finger RANBP2-type containing 1)
- EVL (Enah/Vasp-like)
- FYN (FYN proto-oncogene, Src family tyrosine kinase)
- CALU (calumenin)
- PRKD3 (protein kinase D3)
- ZNF480 (zinc finger protein 480)
- LYST (lysosomal trafficking regulator)
- DOCK11 (dedicator of cytokinesis 11)
- TOMM7 (translocase of outer mitochondrial membrane 7)
- S100A3 (S100 calcium binding protein A3)
- ENO1 (enolase 1)
- RAB8B (RAB8B, member RAS oncogene family)
- TULP4 (TUB like protein 4)
- BORA (BORA aurora kinase A activator)
- BTG3 (BTG anti-proliferation factor 3)
- SP100 (SP100 nuclear body protein)
- ZNF536 (zinc finger protein 536)
- ZNF576 (zinc finger protein 576)
- LRP11 (LDL receptor related protein 11)
- ZNF490 (zinc finger protein 490)
- CHAC1 (ChaC glutathione specific gamma-glutamylcyclotransferase 1)
- ARHGEF39 (Rho guanine nucleotide exchange factor 39)
- ALPK1 (alpha kinase 1)
- CORO2A (coronin 2A)
- EGR1 (early growth response 1)
- FDXACB1 (ferredoxin-fold anticodon binding domain containing 1)
- ZNF2 (zinc finger protein 2)
- RUFY3 (RUN and FYVE domain containing 3)
- NUDT1 (nudix hydrolase 1)
- HHEX (hematopoietically expressed homeobox)
- FN1 (fibronectin 1)
- ZNF888 (zinc finger protein 888)
- YDJC (YdjC chitooligosaccharide deacetylase homolog)
- MTHFD2L (methylenetetrahydrofolate dehydrogenase (NADP+ dependent) 2 like)
- CERCAM (cerebral endothelial cell adhesion molecule)
- FARP2 (FERM, ARH/RhoGEF and pleckstrin domain protein 2)
- LMCD1 (LIM and cysteine rich domains 1)
- SVIP (small VCP interacting protein)
- UHMK1 (U2AF homology motif kinase 1)
- ZNF611 (zinc finger protein 611)
- SHPRH (SNF2 histone linker PHD RING helicase)
- SESN1 (sestrin 1)
- PLEKHG2 (pleckstrin homology and RhoGEF domain containing G2)
- HAPLN3 (hyaluronan and proteoglycan link protein 3)
- RBIS (ribosomal biogenesis factor)
- MAZ (MYC associated zinc finger protein)
- COL7A1 (collagen type VII alpha 1 chain)
- HNRNPA1 (heterogeneous nuclear ribonucleoprotein A1)
- ITGB2 (integrin subunit beta 2)
- BAIAP2 (BAR/IMD domain containing adaptor protein 2)
- CCDC167 (coiled-coil domain containing 167)
- CLASP1 (cytoplasmic linker associated protein 1)
- NAF1 (nuclear assembly factor 1 ribonucleoprotein)
- NMU (neuromedin U)
- TCEA3 (transcription elongation factor A3)
- RWDD1 (RWD domain containing 1)
- POMP (proteasome maturation protein)
- DGAT1 (diacylglycerol O-acyltransferase 1)
- ITPRIPL1 (ITPRIP like 1)
- ABCB1 (ATP binding cassette subfamily B member 1)
- ZNF749 (zinc finger protein 749)
- SGCB (sarcoglycan beta)
- LATS2 (large tumor suppressor kinase 2)
- SGTB (small glutamine rich tetratricopeptide repeat co-chaperone beta)
- LDHD (lactate dehydrogenase D)
- TRAF4 (TNF receptor associated factor 4)
- NOS1 (nitric oxide synthase 1)
- PRSS23 (serine protease 23)
- CDK5RAP2 (CDK5 regulatory subunit associated protein 2)
- ASPHD2 (aspartate beta-hydroxylase domain containing 2)
- CIP2A (cellular inhibitor of PP2A)
- MSMO1 (methylsterol monooxygenase 1)
- PLD6 (phospholipase D family member 6)
- ASTE1 (asteroid structure-specific endonuclease 1)
- ACTBL2 (actin beta like 2)
- DNAH9 (dynein axonemal heavy chain 9)
- TYW2 (tRNA wybutosine-synthesizing protein 2)
- TMEM39A (transmembrane protein 39A)
- ST6GALNAC4 (ST6 N-acetylgalactosaminide alpha-2,6-sialyltransferase 4)
- COL14A1 (collagen type XIV alpha 1 chain)
- RPS4Y1 (ribosomal protein S4 Y-linked 1)
- SET (SET nuclear proto-oncogene)
- VSIG10 (V-set and immunoglobulin domain containing 10)
- CTDSPL (CTD small phosphatase like)
- PLAAT3 (phospholipase A and acyltransferase 3)
- COBL (cordon-bleu WH2 repeat protein)
- CA8 (carbonic anhydrase 8 (inactive))
- DNAJC6 (DnaJ heat shock protein family (Hsp40) member C6)
- MOCS2 (molybdenum cofactor synthesis 2)
- MORC4 (MORC family CW-type zinc finger 4)
- CCDC85B (coiled-coil domain containing 85B)
- CR2 (complement C3d receptor 2)
- KMT5A (lysine methyltransferase 5A)
- H3C1 (H3 clustered histone 1)
- ABCA12 (ATP binding cassette subfamily A member 12)
- EFCAB7 (EF-hand calcium binding domain 7)
- CAPRIN1 (cell cycle associated protein 1)
- CXXC5 (CXXC finger protein 5)
- CHCHD2P9 (coiled-coil-helix-coiled-coil-helix domain containing 2 pseudogene 9)
- F8A1 (coagulation factor VIII associated 1)

Low expression (99):
ZSCAN32, B2M, GGACT, SLF1, MCRIP2, MYO15B, ENTREP3, FBXO33, TMC6, SOX12, GGT1, ABCA3, BCOR, CEMIP, DPP4, SULT1C2, SH2D5, APLP1, MT-ND4, NEB, CALB2, NOL3, LENG9, TYSND1, ITFG2,
CES3, PER1, PLEK, PLCB4, SCG2, NCOA1, TEN1, CCDC150, HEXD, DNAL4, TRIAP1, SYNPO, CORO2B, ZFPM1, UNKL, PEX19, HAS3, HACE1, BLOC1S5, TAF1L, LRP10, ANKRD10, C14orf93, TNFAIP3, TCEA2,
UBAP1, ERICH5, ZNF251, KMT2B, ZBED6, RASSF3, ABLIM3, ZNF646, TCTN2, HRH1, PPCDC, CCDC158, NLRC3, S100A14, CNEP1R1, ADARB1, SENP8, CYB5D2, NPHP3, ST6GAL1, S100A6, TNNI3, NR4A2, IFIT3, ATP5PF,
MAGEA6, B3GNT3, DOCK4, ANKS6, FGFR1, ZBTB44, SEMA3B, CDC42EP3, GID8, SMIM26, FBXL15, EPB41L1, GRAMD4, SELENOF, CYP1A1, ACTN4, MED19, DDN, DUOX1, CHST7, CSGALNACT2, FAM53C, AIRIM, GAS2L1
